Organism: Homo sapiens
Source: Harmonizome dataset Tahoe Therapeutics Tahoe 100M Perturbation Atlas
Set type: drug perturbation
Association: gene-drug perturbation associations by differential expression of gene following drug perturbation
Measurement: gene expression by RNA-seq

Increased expression (100):
- COL6A3 (collagen type VI alpha 3 chain)
- NDRG1 (N-myc downstream regulated 1)
- TRIO (trio Rho guanine nucleotide exchange factor)
- KCNMA1 (potassium calcium-activated channel subfamily M alpha 1)
- EGFR (epidermal growth factor receptor)
- COL5A1 (collagen type V alpha 1 chain)
- SMAD3 (SMAD family member 3)
- GBE1 (1,4-alpha-glucan branching enzyme 1)
- VEGFA (vascular endothelial growth factor A)
- FAM13A (family with sequence similarity 13 member A)
- MYH9 (myosin heavy chain 9)
- MACF1 (microtubule actin crosslinking factor 1)
- PLOD2 (procollagen-lysine,2-oxoglutarate 5-dioxygenase 2)
- PLEC (plectin)
- MAP4K4 (mitogen-activated protein kinase kinase kinase kinase 4)
- TGFBI (transforming growth factor beta induced)
- EEF2 (eukaryotic translation elongation factor 2)
- GRB10 (growth factor receptor bound protein 10)
- SDK1 (sidekick cell adhesion molecule 1)
- FLNA (filamin A)
- STC1 (stanniocalcin 1)
- MSN (moesin)
- SHB (SH2 domain containing adaptor protein B)
- TNIP1 (TNFAIP3 interacting protein 1)
- PKM (pyruvate kinase M1/2)
- LOC112694756 (uncharaterized LOC112694756)
- LOXL2 (lysyl oxidase like 2)
- FNDC3B (fibronectin type III domain containing 3B)
- HSP90AB1 (heat shock protein 90 alpha family class B member 1)
- LRRFIP1 (LRR binding FLII interacting protein 1)
- DST (dystonin)
- ASPH (aspartate beta-hydroxylase)
- CALR (calreticulin)
- DGKD (diacylglycerol kinase delta)
- HELZ (helicase with zinc finger)
- YEATS2 (YEATS domain containing 2)
- P4HB (prolyl 4-hydroxylase subunit beta)
- GAPDH (glyceraldehyde-3-phosphate dehydrogenase)
- HUWE1 (HECT, UBA and WWE domain containing E3 ubiquitin protein ligase 1)
- TPM3 (tropomyosin 3)
- ANXA2 (annexin A2)
- APP (amyloid beta precursor protein)
- PRELID2 (PRELI domain containing 2)
- PTMA (prothymosin alpha)
- RUNX1 (RUNX family transcription factor 1)
- NFE2L1 (NFE2 like bZIP transcription factor 1)
- SERPINE1 (serpin family E member 1)
- BACE2 (beta-secretase 2)
- MGAT5 (alpha-1,6-mannosylglycoprotein 6-beta-N-acetylglucosaminyltransferase)
- CALD1 (caldesmon 1)
- PGK1 (phosphoglycerate kinase 1)
- MAD1L1 (mitotic arrest deficient 1 like 1)
- AGAP1 (ArfGAP with GTPase domain, ankyrin repeat and PH domain 1)
- NAV2 (neuron navigator 2)
- ERRFI1 (ERBB receptor feedback inhibitor 1)
- RBPJ (recombination signal binding protein for immunoglobulin kappa J region)
- P4HA1 (prolyl 4-hydroxylase subunit alpha 1)
- B2M (beta-2-microglobulin)
- FLNB (filamin B)
- DTNA (dystrobrevin alpha)
- FAM219A (family with sequence similarity 219 member A)
- SLC2A1 (solute carrier family 2 member 1)
- RPL3 (ribosomal protein L3)
- HIVEP2 (HIVEP zinc finger 2)
- HOOK2 (hook microtubule tethering protein 2)
- SLC6A6 (solute carrier family 6 member 6)
- HNRNPA2B1 (heterogeneous nuclear ribonucleoprotein A2/B1)
- TIMP3 (TIMP metallopeptidase inhibitor 3)
- FHIP1A (FHF complex subunit HOOK interacting protein 1A)
- HSPA8 (heat shock protein family A (Hsp70) member 8)
- NAV1 (neuron navigator 1)
- EEF1A1 (eukaryotic translation elongation factor 1 alpha 1)
- ESYT2 (extended synaptotagmin 2)
- RPTOR (regulatory associated protein of MTOR complex 1)
- GNPDA1 (glucosamine-6-phosphate deaminase 1)
- FN1 (fibronectin 1)
- JARID2 (jumonji and AT-rich interaction domain containing 2)
- BNIP3L (BCL2 interacting protein 3 like)
- RPL37A (ribosomal protein L37a)
- DDIT4 (DNA damage inducible transcript 4)
- HNRNPA1 (heterogeneous nuclear ribonucleoprotein A1)
- INSIG2 (insulin induced gene 2)
- UBA6 (ubiquitin like modifier activating enzyme 6)
- AKAP12 (A-kinase anchoring protein 12)
- ZC3HAV1 (zinc finger CCCH-type containing, antiviral 1)
- ABCA1 (ATP binding cassette subfamily A member 1)
- EYA1 (EYA transcriptional coactivator and phosphatase 1)
- MEF2A (myocyte enhancer factor 2A)
- ZNF292 (zinc finger protein 292)
- MYOF (myoferlin)
- ANKRD11 (ankyrin repeat domain 11)
- DYNC1H1 (dynein cytoplasmic 1 heavy chain 1)
- TNS3 (tensin 3)
- MAP2K1 (mitogen-activated protein kinase kinase 1)
- PRKCE (protein kinase C epsilon)
- YBX1 (Y-box binding protein 1)
- PDIA3 (protein disulfide isomerase family A member 3)
- HDAC9 (histone deacetylase 9)
- PABPC1 (poly(A) binding protein cytoplasmic 1)
- ANO6 (anoctamin 6)

Decreased expression (100):
HSPA5, SLC7A11, KYNU, VIM, MAP1B, LOX, CXCL8, OSMR, MDM2, PHF14, VCL, IARS1, GDF15, SLC38A2, SCFD2, CYP1B1, ARIH1, TPTE, GARS1, SEMA3A, MTDH, NABP1, ZCCHC7, TAX1BP1, ATM,
SH3KBP1, GNB1, RABGEF1, TNNC1, MT1X, CDK13, CARD16, NCOA7, GCC2, NIBAN1, USP15, LYPD6B, APPBP2, NUP214, ASH1L, TPT1, SENP6, SCLT1, VDAC1, BBS9, TBCA, ZNF804A, ASNS, SEC22A, AHNAK,
TPM4, PDLIM5, AHRR, ANKRD28, UGGT2, ATF4, RPL27A, MON2, MBD5, CCDC138, KDELR2, TNPO1, LTN1, EIF4G3, SMURF2, BLZF1, NUCKS1, TMEM131, LARS1, COPB2, PMAIP1, MCTP2, PTCHD4, ARL6IP1, PALLD,
TTC3, RPS24, STK17A, PCNX4, CLINT1, MYO9A, PIBF1, ERCC6L2, WNT2B, TJP1, CCDC102B, TUT4, EHBP1, RAP1B, DENND4A, HERC4, ARID4B, OSBPL8, AHR, BSG, MTHFD1L, FMN1, CCND1, GPR173, SLC38A1

Set: Ferulic acid_H4
Ferulic acid perturbation in H4 cell line (Tahoe Therapeutics)
